Organism: Homo sapiens
Source: Enrichr library LINCS L1000 Chem Pert
Set type: genes differentially expressed after treatment with a drug or compound
Resource: https://clue.io/

Up-regulated or higher (47):
ADH5, AKR1C3, ARHGAP12, ARHGAP28, ATP6V0C, BATF, BCAS3, BMP7, C6orf47, CA12, CACYBP, CBFA2T2, CCNB1, CDC42, CDH3, CHRDL1, CIZ1, CLPX, CLTA, CR2, DBP, DKC1, DLGAP4, DSG2, FGA,
GMNN, GNAI3, GNB5, GNL3L, HIC2, HMBS, IFI44L, INO80B, KRIT1, LEPR, MARS1, MKNK1, MSH6, NAXD, NFATC3, NOL3, NPBWR2, NPRL3, PRKX, RAB11FIP2, SOS2, ZRSR2

Down-regulated or lower (20):
- AMPD1 (adenosine monophosphate deaminase 1)
- APOA1 (apolipoprotein A1)
- ARPP19 (cAMP regulated phosphoprotein 19)
- BLK (BLK proto-oncogene, Src family tyrosine kinase)
- BTF3P11 (basic transcription factor 3 pseudogene 11)
- CCDC40 (coiled-coil domain 40 molecular ruler complex subunit)
- CIB2 (calcium and integrin binding family member 2)
- CUL9 (cullin 9)
- DCAF6 (DDB1 and CUL4 associated factor 6)
- DPY19L4 (dpy-19 like 4)
- ENPP1 (ectonucleotide pyrophosphatase/phosphodiesterase 1)
- ERLIN1 (ER lipid raft associated 1)
- HTR5A (5-hydroxytryptamine receptor 5A)
- IGFBP1 (insulin like growth factor binding protein 1)
- KCND2 (potassium voltage-gated channel subfamily D member 2)
- MTERF3 (mitochondrial transcription termination factor 3)
- NABP2 (nucleic acid binding protein 2)
- PDE4DIP (phosphodiesterase 4D interacting protein)
- REX1BD (required for excision 1-B domain containing)
- TCF12 (transcription factor 12)

Set: CPC017 HEPG2 6H-t 98475-10.0
